# SREBF2 (DataSet_03_457)

Organism: Homo sapiens
Source: KnockTF
Method: differential expression after knockdown or knockout of a transcription factor or cofactor; direction is not given

Most changed genes, in the source's order (500):
TRPC6, POU4F2, VSTM2A, PSG1, DCDC2, TRIM39-RPP21, RAG2, DMRT1, TNNI1, AGTR1, CLIC5, PROKR2, FCN3, BCO1, SPATA46, NFAM1, DDX25, C1orf220, RIT2, OR56B4, CPZ, CD247, GJB4, ASB18, FGF10,
PTPRQ, TEX19, KLHL32, MIR1-2, SULT1C2, CCL21, MIA2, PMP2, SLCO4C1, LGALS17A, CALN1, SOD3, SLC6A3, VSIG8, AMBP, STPG4, ARGFXP2, CCL15, LRP2, GRAP2, LEFTY2, LTF, RIPK4, TAGAP, NPPC,
ARG1, ETV3L, WNT2, INMT, CRP, KCNJ8, CACNA1I, UGT2B7, GPR87, KRTAP5-2, IL1B, MMP9, MKX, MIR3179-3, GATA4, TSSK1B, TNFSF11, IL6, FCRLA, RAMP1, LINC02897, SELP, ISL2, CSF3, DCLK3,
LPL, GADL1, GZMA, COXFA4L3, PAMR1, CDH18, GPR183, IFI30, P2RX2, ENKUR, CLEC3B, FOXL2NB, CREG2, NUP210L, B3GALT5-AS1, GPR151, OSR2, OTOF, MRC1, OVCH1, MS4A4A, CXCL9, ALOX15, RRM2, TNFRSF11B,
LAD1, CNTNAP2, SREBF2, ASPN, PLA2G5, PTGES, ACKR1, CXCL10, RSAD2, S100P, KLHDC7B, CNGA1, CNGA3, HUS1B, VWA3B, KLF1, TNFSF13B, NPPA, SCN2A, SIGLEC14, CYP2C8, FAM133A, OASL, SLFN12L, IL11,
CNNM1, EPGN, GRID2IP, FABP5P3, DDO, SLC14A2, MX2, PRKACG, CCL14, FOXD4L6, LCK, FRMPD2, TSPOAP1, TACR1, IFIT1, CCDC42, ARL11, GYS2, MADCAM1, HHIPL2, EHF, KLHDC8A, MYCN, LGALS9B, RUNX3,
SLC5A2, HSH2D, VIPR2, SLCO2B1, ASTN1, SLC22A1, NCF2, SEMA5A, TTLL6, OR5K2, LIPF, NPB, TRIML2, SCARNA12, ADAM12, KCNE4, LIPG, DOK2, LY6H, CXCL11, SLC18A1, SLC8A3, FXYD7, MXRA5, NDST3,
LYVE1, PPAN-P2RY11, SEPTIN4, ACTG2, KCNJ1, CPA4, SPAG6, ICAM5, BATF2, USP43, APOA1, OR7D2, TM6SF2, UGT2A1, SV2C, LGI4, CDH22, HP, GRIP2, RASL12, SCARNA10, CSAG2, HS6ST3, GIPR, SELL,
ACE2, AGAP11, G0S2, MYBPC2, PLA1A, CMPK2, DOC2GP, ZG16B, POSTN, SCNN1B, IKZF3, NOX5, INGX, TNN, STC1, NR4A3, GJB5, LSP1, ACP3, SRGAP3, DYTN, CDHR1, EPN3, FAM27B, SNORA53,
CSF2, CCDC38, UPK1A, PPP2R2C, TMEM132E, DHH, MYCNOS, AQP5, CYSLTR2, MATN4, HK3, TPTE2P2, TLR7, HTR1F, SLC10A4, IL1R2, BLK, STON2, SYT1, GPX2, SSTR2, CILP2, CXCL2, SYCE1, C9orf50,
SLC1A2, ST8SIA5, UBXN10, KCNN2, STRA6, ADAMTSL3, CDH10, LGI3, MS4A6A, CD80, KCNN4, NKPD1, CLEC7A, VWDE, CERKL, ABTB3, GAPT, CCL8, TFAP2C, ADM2, GJA3, KLF2, SERPINA3, TNFRSF6B, TBC1D26,
GFRA3, AQP6, MSR1, ZFR2, SYT13, PRLR, PDZK1IP1, TNFRSF4, FYB2, PKHD1L1, C17orf78, KRTAP5-1, SLCO2A1, RPRML, AKAP12, AQP1, HIF3A, COL15A1, ANO9, IFI44L, TMEM184A, DRP2, HAVCR2, IFIT3, C1orf116,
TOGARAM2, ADCY10, SNX20, JCHAIN, AK5, TP63, RBM24, KLRK1, SERHL, OR6M1, NIBAN1, CYP1A2, RAET1E, MMP1, DAAM2, SLC7A9, DNER, PAPPA2, MEP1B, SYT9, PMCH, SUSD3, DACH2, DSG2, TCEAL2,
TLX1, BRD7P3, S100A14, ITGA4, F5, CTNNA3, ACHE, LCT, DSC3, OPRK1, ADARB2, TSPAN8, PCDH11X, TAFA4, SERPINB2, C1QTNF1, IL17REL, PTGS2, LTC4S, CLVS1, DSC2, EPSTI1, CRIPTO, UOX, NEO1,
B3GALT2, LYPD5, NTF4, ITPKA, TNFSF12-TNFSF13, NEURL3, UGT3A2, H2BC13, CHRDL2, CACNG7, INHBA, CCN5, PLAAT4, SLC6A17, CST4, GPR141, HAS1, GALNTL6, GNG2, TMEM156, KCND2, IGSF1, WIPF3, GRID1, ATP4B,
CASTOR2, KCNF1, PLVAP, KCNS2, ENHO, CEMIP, GPR158, RGS16, CDS1, RIMS1, SYCP2L, CLLU1-AS1, IFNE, CDKN2B, XKR7, ZNF208, C19orf38, PID1, SCUBE1, LRRN1, B3GALT5, ADRB3, LIN28B, VANGL2, MACC1,
OLFML2A, RTL3, OMD, FER1L6, ADAM28, TPH1, DNAJC5G, OLFM4, GPR82, FGF13, SH2D4B, HGFAC, EYA1, ABCC6P2, MASP1, TMEM71, LGALS9C, TFPI2, ENTREP2, ASS1, TNC, ADCY2, EBI3, C3orf49, NFKBIZ,
MOGAT2, CCBE1, PTGER1, RIMBP3C, FTCD, PLEKHG4B, PPP1R3G, CLDN16, PRDM1, TRIM54, WFIKKN2, CEACAM22P, DOK6, TMEM229B, CILP, PCSK1N, CTAGE4, SEMA3G, SPARCL1, MIR146A, LIF, MTUS2, CCL16, CATSPER3, IL34,
OAS1, NOD2, INHA, UPK3B, ANKRD24, NOTUM, VWA5B2, ANGPT1, MYEOV, CST1, ITGAM, SPOCD1, GRIA2, ZNF365, CIMAP1B, GALNT14, CLRN3, ENPP5, RORC, NMBR, SOHLH1, ICAM4, COL28A1, SNTB1, SCGB3A1,
TMEM151A, C6orf58, CNFN, TRPC3, PTPN3, ETV7, GDF7, ATP2C2, SUSD4, ACR, OPN1SW, SPEF1, RLBP1, CH25H, GPC5, ZACN, LIPH, NPTX1, CLEC4M, H19, CXCR5, BMP4, PRRX1, RPL21P44, MX1
